Gene set: CPC006 HA1E 24H-BRD-K56343971-10.0
Species: Homo sapiens
Database: Enrichr library LINCS L1000 Chem Pert
Set type: genes differentially expressed after treatment with a drug or compound
Resource: https://clue.io/

Up-regulated or higher (58):
ITGAE, CEP76, CYP2W1, ITGB4, JUN, DYNC2LI1, IFT74, TMED10, BMP7, ABCA1, DRD2, ZNF365, CYCS, ALMS1, CYP2E1, ITM2B, NPY, PRRC2A, FUS, FBXO9, ALDH9A1, DCAF10, SNCA, CD33, KPNB1,
CBLL1, APOBEC3G, GRID2, BTF3P11, THAP11, CNTN2, RSU1, COL8A2, CRYGB, C2CD5, ASRGL1, ITGA8, RBM15B, CYTH1, CDH3, ADH5, GREM2, CDHR1, PTPRA, ERLIN1, LRPAP1, CD4, ARF6, GGA3, CYP3A4,
CRYGC, DAPK1, TRIM13, ATP2B2, DIAPH1, AFF1, PRDM16, NPHP4

Down-regulated or lower (79):
CLTA, DHRS2, DRAM1, DUSP4, NOP14-AS1, SZRD1, ODR4, ZDHHC6, FAIM, AHNAK, YJU2, GADD45B, GMNN, BRAP, MTHFD2, NR2E3, DSG2, HFE, CCND2, CDC23, CA12, TAF1A, KNOP1, NOTCH1, EHMT1,
ARHGAP22, P4HA2, CPS1, ARHGAP28, C1orf116, HOMER2, EXT2, ASIC2, ABCA5, CMKLR1, ATRX, DPYD, H2BC4, ERAL1, CBFA2T2, ADCY2, BZW1, CEP85, BBS4, COMMD8, ALMS1, ANXA10, GRN, CLDN7, PRB1,
AIMP2, DSCR4, CPS1-IT1, INKA2, CIZ1, GCAT, STIMATE, ETV5, ANXA11, ETS2, E2F4, NAXD, DNPH1, CARMIL1, DUSP22, ADRB2, STAMBP, HGF, DPY19L2P2, CDK2, BCR, CD28, GNB5, RAD50, EI24,
APBB2, BATF, LDAH, ARHGAP19
